Gene set: CPC008 A375 6H-mls-0315803-10.0
Species: Homo sapiens
Database: Enrichr library LINCS L1000 Chem Pert
Set type: genes differentially expressed after treatment with a drug or compound
Resource: https://clue.io/

Up-regulated or higher (24):
- DHRS12 (dehydrogenase/reductase 12)
- CTRB2 (chymotrypsinogen B2)
- ST3GAL6 (ST3 beta-galactoside alpha-2,3-sialyltransferase 6)
- ADD3 (adducin 3)
- PMPCA (peptidase, mitochondrial processing subunit alpha)
- ATP2B1 (ATPase plasma membrane Ca2+ transporting 1)
- FKBP1A (FKBP prolyl isomerase 1A)
- HSPH1 (heat shock protein family H (Hsp110) member 1)
- PMP22 (peripheral myelin protein 22)
- VPS26C (VPS26 endosomal protein sorting factor C)
- FGFR4 (fibroblast growth factor receptor 4)
- NR2F6 (nuclear receptor subfamily 2 group F member 6)
- PTK2B (protein tyrosine kinase 2 beta)
- CD68 (CD68 molecule)
- ASMT (acetylserotonin O-methyltransferase)
- CEP290 (centrosomal protein 290)
- ITIH3 (inter-alpha-trypsin inhibitor heavy chain 3)
- PNLIPRP2 (pancreatic lipase related protein 2 (gene/pseudogene))
- CLCNKB (chloride voltage-gated channel Kb)
- DLEC1 (DLEC1 cilia and flagella associated protein)
- CYP3A43 (cytochrome P450 family 3 subfamily A member 43)
- CAPRIN1 (cell cycle associated protein 1)
- ITGB3 (integrin subunit beta 3)
- CD33 (CD33 molecule)

Down-regulated or lower (29):
- SLC29A1 (solute carrier family 29 member 1 (Augustine blood group))
- SPPL2B (signal peptide peptidase like 2B)
- ADCY2 (adenylate cyclase 2)
- EN1 (engrailed homeobox 1)
- TAPBPL (TAP binding protein like)
- HBB (hemoglobin subunit beta)
- SLC38A7 (solute carrier family 38 member 7)
- CD320 (CD320 molecule)
- ZXDC (ZXD family zinc finger C)
- ARHGAP35 (Rho GTPase activating protein 35)
- ZWILCH (zwilch kinetochore protein)
- SLC30A10 (solute carrier family 30 member 10)
- PPIA (peptidylprolyl isomerase A)
- HAVCR1 (hepatitis A virus cellular receptor 1)
- PPFIBP2 (PPFIB scaffold protein 2)
- GOSR2 (golgi SNAP receptor complex member 2)
- PPWD1 (peptidylprolyl isomerase domain and WD repeat containing 1)
- ARHGAP33 (Rho GTPase activating protein 33)
- SERPINB3 (serpin family B member 3)
- CD84 (CD84 molecule)
- PLSCR2 (phospholipid scramblase 2)
- HAX1 (HCLS1 associated protein X-1)
- CAPN10 (calpain 10)
- KRT31 (keratin 31)
- PCLAF (PCNA clamp associated factor)
- NPR2 (natriuretic peptide receptor 2)
- CASP6 (caspase 6)
- FRZB (frizzled related protein)
- ITIH4 (inter-alpha-trypsin inhibitor heavy chain 4)
